# SMAD4 (DataSet_04_037)

Organism: Homo sapiens
Source: KnockTF
Method: differential expression after knockdown or knockout of a transcription factor or cofactor; direction is not given

Most changed genes, in the source's order (500):
SCHIP1, LAMA2, FSTL5, CC2D2B, TSPOAP1, CPLX4, CHRNB4, PARP8, SLCO1B1, SPINK5, LOC344967, ASB16, CD300A, SLC34A1, CD82, CTNNA2, MCF2, FSIP1, HLA-DQB1, ATP4A, CLEC4M, ADAMTS17, OR2J3, ADH1A, SACK1E,
ABI3BP, PKD1L1, NAP1L2, DISP3, LOC100133920, LCE1E, PTGES, IYD, STRA8, GRIK5, RUFY4, HIVEP3, HTR3B, CYP26A1, NAV1, ADAMTS16, NAT2, CSF1R, TAC3, SIGLEC5, HSPA12B, FGFBP2, RASGEF1C, INA, PRDM8,
ABCA13, KCNQ5, HLA-DOA, ZNF229, PRKCH, GPRC5D, ATP8B5P, RLBP1, GHRL, LOC400685, FAM149A, SLC22A16, CALY, BACH2, FMOD, PDX1, TRIM7, ADAMTSL3, CDC42EP3, SCUBE2, PBX1, NAP1L3, NKAIN2, ZNF630, LOC100132215,
MAP6D1, MAF, FPGT-TNNI3K, CYP39A1, CFAP157, ADH1C, LOC613038, DLEC1, OTOF, NRSN1, HK3, CTRB2, STPG3, SLC25A48, CDYL2, HMGCS2, SKAP1, SPNS3, POU2AF2, PDE2A, GPR20, EGR1, BCL11A, XG, REG4,
LDOC1, CLCNKA, CEACAM22P, LILRA4, PCDH19, NTN1, COL21A1, TNFRSF6B, ELMO1, SPINK4, ACE, RANBP3L, ANGPTL3, ZNF890P, WFIKKN2, HES7, MCTP1, AMIGO3, SLC4A1, GABRA3, OTC, TNFRSF9, ANKRD44, MAP2, FAM194C,
THSD1, FOXN4, WDR93, GRHL3, ALOX15, ALPP, ARL14, CCDC87, AQP12B, AGBL4, TMEM212, ZACN, ELAVL3, ITGBL1, KRTAP2-1, SULT1C5P, EIF5AL1, MAG, OBSCN, RASL10A, TBC1D30, CPA5, WLS, PRR15L, WAS,
TGM4, ITGAM, CALML6, TNFSF13B, FUT5, ANKRD55, USH1G, CALHM1, RSPH4A, TMSB4Y, FAM151A, RAB9B, PRR5L, KIF1A, KLHDC1, TRANK1, KRTAP1-1, DNAI4, GAST, DNAAF19, RUNDC3A, KCNK6, SNPH, NPR3, ADORA3,
HOXC13, BTN1A1, OSBPL1A, GOLGA7B, MATN1, BMPER, CD52, RRH, DNM3, RPL23P8, GPR179, TTTY10, SMAD4, SLC5A10, SOHLH1, ZCCHC18, IGFALS, CPNE5, CTSF, IFT27, CDH10, ADAM2, PITX3, FCRLA, RSAD2,
CRB2, FGF18, DENND2D, GALNT9, ACOT6, FLJ42393, LTC4S, S100A9, TMEM158, H2AC14, UGT1A3, BLK, LILRA2, SLC5A2, LRP2, SLC5A5, MYCT1, TSHZ3, PTPRB, FGF2, DISP2, GADL1, SYTL5, FAM13C, WNT9B,
TC2N, PRKCB, ANKRD33, TSGA10IP, KLHDC7A, CAPS2, PAX9, PCDHA8, TSTD1, MGC27382, PNMA2, DSC3, TPTE2, GGN, OR10Q1, TREX2, B3GNT4, ZNF320, IRF6, DOCK11, ABCA9, HPX, LAMP3, GSDMA, INSL3,
PCDHA11, LPAL2, CRHBP, H1-8, WT1, APOD, CXCL2, SNAI2, AKT3, TNNT3, RYR1, FADS6, OASL, PTGER1, TACR2, DLGAP3, CD93, CPNE9, CDK5R2, ADRA1D, SLCO2A1, GPBAR1, SLIT3, TNFRSF4, VCX3B,
PAK6, NYNRIN, DNAH3, CHRDL2, DPYS, TMEM82, VDR, OR2B6, TRPM2, CPXM2, RAB39B, C11orf86, FOS, PCDHGC3, CES4A, SLC1A3, NKX3-2, POPDC2, CTRB1, PLA2G1B, TMCC3, NME5, PDE8B, DPYSL3, SLC17A4,
HMX2, ANKRD34B, MATN2, APOBEC3H, TMPRSS4, GREB1L, VWF, UCA1, BATF3, RNF112, PRKG2, EPHA10, MEG3, ALOX5, PRKCG, TTLL6, PIGY, PECAM1, MSTN, S1PR5, PCDHGA3, CDH5, IGFBP3, LIPT2, CFAP100,
FUZ, DLX3, NAV3, PPEF1, RAB38, CCDC74B, TRAM1L1, NCKAP5, LHFPL5, F8, MDH1B, SEPTIN5, UPP2, SLC12A3, ENTPD1, FAM170A, AGAP2, BSPRY, CSN2, AQP9, TUBB8, RPLP0P2, UTS2R, HTR1D, BEX4,
PRM2, PYY, C6orf52, CARD11, PDE6B, DOCK8, LRRK1, ATP1A2, RIBC2, SLC13A4, HSFX1, CYS1, ARHGAP23, NFATC1, IL40, OR2A20P, HEPHL1, LY6G5C, SLC25A18, H2AC18, RAG1, STRC, ANKRD37, TGFB2, NTN3,
GALR3, ADAM11, H2BC7, AGPAT4, CYP7A1, SLC22A7, TTC23L, MYBPC1, HOXA11, NOS2, MMP25, STMN4, SLC45A4, PTPRN, SEZ6, RASGRP2, CELSR1, CPXM1, POU4F3, BLNK, TLL2, MAGEB2, CYTH4, PAPLN, PPP1R16B,
MTMR8, RHOV, NKG7, ATP6V0A4, AGXT2, UNC5A, KLHL29, BCL2L14, WIPF3, GDF5, DACH2, RFPL2, RFTN1, GFPT2, MYCN, FAIM2, MAP7, ARHGEF4, ADCY3, PDE5A, FNDC7, MYH15, SLC26A7, HABP2, ZP1,
PCDH15, FAM124A, LYZL2, PTPRO, GUCY1A2, PLCL2, TIMP4, NCF1, GOLGA6A, VCAM1, GARIN4, CD200R1, PRICKLE2, CXCL1, HEYL, PHKG1, SERPINA12, B4GALNT2, COL3A1, CXXC4, MN1, RNF150, AZU1, STOX2, TDRD12,
TLR1, SLC26A9, ZNF454, THBD, EXD1, TH, PLD5, CHRM4, RP1L1, SCN5A, CEND1, C6orf58, MUC6, RGS9BP, FOXD4L3, ZSCAN5B, RAET1K, PLXNA4, PCDHA10, PCDHGB6, CTSO, PCDHGA9, DGCR5, SSTR3, LRRC17,
UFSP1, KLKB1, CNGA1, ENPP2, STAB1, FAM156B, LIAT1, LAMB3, FUT2, H4C8, SNX32, COL1A1, WFDC2, MAPK8IP2, PAGE1, SCN4A, OR2F1, SLC16A9, ELOVL3, CLDN3, KIRREL2, C1QTNF4, CRISPLD2, CCDC74A, TTBK1
